trichostatin A-5336
Homo sapiens, Harmonizome dataset CMAP Signatures of Differentially Expressed Genes for Small Molecules

Set type: small molecule perturbation
Association: gene-small molecule associations by differential expression of gene following small molecule perturbation
Measurement: gene expression by microarray

Increased expression (99):
- AAMDC (adipogenesis associated Mth938 domain containing)
- ACSBG1 (acyl-CoA synthetase bubblegum family member 1)
- ACSF2 (acyl-CoA synthetase family member 2)
- ADD3 (adducin 3)
- ADM (adrenomedullin)
- AHNAK2 (AHNAK nucleoprotein 2)
- ALDOC (aldolase, fructose-bisphosphate C)
- ARMCX2 (armadillo repeat containing X-linked 2)
- BMERB1 (bMERB domain containing 1)
- CLGN (calmegin)
- CLMN (calmin)
- CORO1A (coronin 1A)
- CRISPLD2 (cysteine rich secretory protein LCCL domain containing 2)
- CSRP2 (cysteine and glycine rich protein 2)
- CXADR (CXADR cell adhesion molecule)
- CYLD (CYLD lysine 63 deubiquitinase)
- CYP46A1 (cytochrome P450 family 46 subfamily A member 1)
- DHRS2 (dehydrogenase/reductase 2)
- DLX2 (distal-less homeobox 2)
- DNAJC12 (DnaJ heat shock protein family (Hsp40) member C12)
- DNAJC6 (DnaJ heat shock protein family (Hsp40) member C6)
- DPYSL4 (dihydropyrimidinase like 4)
- DUSP10 (dual specificity phosphatase 10)
- DYRK3 (dual specificity tyrosine phosphorylation regulated kinase 3)
- EFNA3 (ephrin A3)
- EFNB3 (ephrin B3)
- EPAS1 (endothelial PAS domain protein 1)
- EPOR (erythropoietin receptor)
- FKBP1B (FKBP prolyl isomerase 1B)
- FSCN1 (fascin actin-bundling protein 1)
- FYN (FYN proto-oncogene, Src family tyrosine kinase)
- GEM (GTP binding protein overexpressed in skeletal muscle)
- GFPT2 (glutamine--fructose-6-phosphate transaminase 2)
- GLRX (glutaredoxin)
- GLS (glutaminase)
- GRAMD1C (GRAM domain containing 1C)
- GRK5 (G protein-coupled receptor kinase 5)
- GSDMB (gasdermin B)
- GTF2B (general transcription factor IIB)
- HEY1 (hes related family bHLH transcription factor with YRPW motif 1)
- HSD17B11 (hydroxysteroid 17-beta dehydrogenase 11)
- ITPR1 (inositol 1,4,5-trisphosphate receptor type 1)
- KIAA0513 (KIAA0513)
- KIF5C (kinesin family member 5C)
- KIFAP3 (kinesin associated protein 3)
- KLHL24 (kelch like family member 24)
- LIMA1 (LIM domain and actin binding 1)
- LYST (lysosomal trafficking regulator)
- MAN1C1 (mannosidase alpha class 1C member 1)
- MAP1B (microtubule associated protein 1B)
- MAPRE2 (microtubule associated protein RP/EB family member 2)
- MLF1 (myeloid leukemia factor 1)
- MMD (monocyte to macrophage differentiation associated)
- MXRA7 (matrix remodeling associated 7)
- NEAT1 (nuclear paraspeckle assembly transcript 1)
- NEK1 (NIMA related kinase 1)
- NPC1 (NPC intracellular cholesterol transporter 1)
- NXN (nucleoredoxin)
- PAIP2B (poly(A) binding protein interacting protein 2B)
- PBXIP1 (PBX homeobox interacting protein 1)
- PDE4DIP (phosphodiesterase 4D interacting protein)
- PDP1 (pyruvate dehydrogenase phosphatase catalytic subunit 1)
- PMEL (premelanosome protein)
- PRPH (peripherin)
- RAI2 (retinoic acid induced 2)
- RGL1 (ral guanine nucleotide dissociation stimulator like 1)
- RGS2 (regulator of G protein signaling 2)
- RIMS3 (regulating synaptic membrane exocytosis 3)
- RIPK4 (receptor interacting serine/threonine kinase 4)
- RPL3L (ribosomal protein L3 like)
- RTN2 (reticulon 2)
- RUNDC3B (RUN domain containing 3B)
- SAT1 (spermidine/spermine N1-acetyltransferase 1)
- SELENOP (selenoprotein P)
- SERPINB5 (serpin family B member 5)
- SERPINB9 (serpin family B member 9)
- SERPINI1 (serpin family I member 1)
- SH3GL3 (SH3 domain containing GRB2 like 3, endophilin A3)
- SIRT4 (sirtuin 4)
- SLC17A7 (solute carrier family 17 member 7)
- SLC9A1 (solute carrier family 9 member A1)
- SOX9 (SRY-box transcription factor 9)
- ST3GAL5 (ST3 beta-galactoside alpha-2,3-sialyltransferase 5)
- STON1 (stonin 1)
- STXBP1 (syntaxin binding protein 1)
- SYBU (syntabulin)
- TMEM45A (transmembrane protein 45A)
- TRAFD1 (TRAF-type zinc finger domain containing 1)
- TRIM2 (tripartite motif containing 2)
- TUBA4A (tubulin alpha 4a)
- TUFT1 (tuftelin 1)
- TXNIP (thioredoxin interacting protein)
- ULBP2 (UL16 binding protein 2)
- WDR19 (WD repeat domain 19)
- WIPI1 (WD repeat domain, phosphoinositide interacting 1)
- ZBTB48 (zinc finger and BTB domain containing 48)
- ZDHHC11 (zDHHC palmitoyltransferase 11)
- ZNF10 (zinc finger protein 10)
- ZNF204P (zinc finger protein 204, pseudogene)

Decreased expression (100):
- HIVEP1 (HIVEP zinc finger 1)
- NSMAF (neutral sphingomyelinase activation associated factor)
- AEN (apoptosis enhancing nuclease)
- SUV39H1 (SUV39H1 histone lysine methyltransferase)
- LUC7L2 (LUC7 like 2, pre-mRNA splicing factor)
- ZZZ3 (zinc finger ZZ-type containing 3)
- SCAF8 (SR-related CTD associated factor 8)
- LY6G5C (lymphocyte antigen 6 family member G5C)
- KMT5B (lysine methyltransferase 5B)
- VPS54 (VPS54 subunit of GARP complex)
- RBM23 (RNA binding motif protein 23)
- YJU2 (YJU2 splicing factor homolog)
- TGFB3 (transforming growth factor beta 3)
- NFKB1 (nuclear factor kappa B subunit 1)
- ZNF692 (zinc finger protein 692)
- POLD3 (DNA polymerase delta 3, accessory subunit)
- GALNT14 (polypeptide N-acetylgalactosaminyltransferase 14)
- ZHX2 (zinc fingers and homeoboxes 2)
- MEPCE (methylphosphate capping enzyme)
- SETD1B (SET domain containing 1B, histone lysine methyltransferase)
- CBFA2T3 (CBFA2/RUNX1 partner transcriptional co-repressor 3)
- RASGRP1 (RAS guanyl releasing protein 1)
- PHLDA3 (pleckstrin homology like domain family A member 3)
- METTL4 (methyltransferase 4, N6-adenosine)
- FOXC1 (forkhead box C1)
- TRPS1 (transcriptional repressor GATA binding 1)
- URGCP (upregulator of cell proliferation)
- GTF2IRD1 (GTF2I repeat domain containing 1)
- NSD1 (nuclear receptor binding SET domain protein 1)
- HIRIP3 (HIRA interacting protein 3)
- MTARC1 (mitochondrial amidoxime reducing component 1)
- SIDT1 (SID1 transmembrane family member 1)
- GTF2I (general transcription factor IIi)
- IRS1 (insulin receptor substrate 1)
- EFNA1 (ephrin A1)
- MYC (MYC proto-oncogene, bHLH transcription factor)
- POGK (pogo transposable element derived with KRAB domain)
- PRR15L (proline rich 15 like)
- MCM9 (minichromosome maintenance 9 homologous recombination repair factor)
- ZNF787 (zinc finger protein 787)
- KEAP1 (kelch like ECH associated protein 1)
- CTPS1 (CTP synthase 1)
- LMNB1 (lamin B1)
- GABPB1 (GA binding protein transcription factor subunit beta 1)
- STC2 (stanniocalcin 2)
- ESRP2 (epithelial splicing regulatory protein 2)
- ACKR3 (atypical chemokine receptor 3)
- IRX5 (iroquois homeobox 5)
- NUAK1 (NUAK family kinase 1)
- UNKL (unk like zinc finger)
- FOXA1 (forkhead box A1)
- PAGR1 (PAXIP1 associated glutamate rich protein 1)
- GATA3 (GATA binding protein 3)
- TSSC4 (tumor suppressing subtransferable candidate 4)
- COIL (coilin)
- P2RY6 (pyrimidinergic receptor P2Y6)
- SREK1 (splicing regulatory glutamic acid and lysine rich protein 1)
- SFMBT1 (Scm like with four mbt domains 1)
- CDC50B (cell division cycle 50 P4-ATPase accessory subunit B)
- CCND1 (cyclin D1)
- TRIB3 (tribbles pseudokinase 3)
- ADGRA3 (adhesion G protein-coupled receptor A3)
- POLR3E (RNA polymerase III subunit E)
- TMEM223 (transmembrane protein 223)
- AP5S1 (adaptor related protein complex 5 subunit sigma 1)
- MSL1 (MSL complex subunit 1)
- TLCD3A (TLC domain containing 3A)
- NRIP1 (nuclear receptor interacting protein 1)
- PLK1 (polo like kinase 1)
- TRIM16 (tripartite motif containing 16)
- SLC35F2 (solute carrier family 35 member F2)
- METTL8 (methyltransferase 8, tRNA N3-cytidine)
- INHBB (inhibin subunit beta B)
- COA7 (cytochrome c oxidase assembly factor 7)
- CTCF (CCCTC-binding factor)
- ADNP (activity dependent neuroprotector homeobox)
- DKK1 (dickkopf Wnt signaling pathway inhibitor 1)
- AKAP8 (A-kinase anchoring protein 8)
- TCERG1 (transcription elongation regulator 1)
- USP21 (ubiquitin specific peptidase 21)
- SRSF8 (serine and arginine rich splicing factor 8)
- LRFN4 (leucine rich repeat and fibronectin type III domain containing 4)
- BCAR3 (BCAR3 adaptor protein, NSP family member)
- BRINP3 (BMP/retinoic acid inducible neural specific 3)
- UBL4A (ubiquitin like 4A)
- WARS2 (tryptophanyl tRNA synthetase 2, mitochondrial)
- EGR3 (early growth response 3)
- TRIM8 (tripartite motif containing 8)
- GRWD1 (glutamate rich WD repeat containing 1)
- AMIGO2 (adhesion molecule with Ig like domain 2)
- FJX1 (four-jointed box kinase 1)
- XBP1 (X-box binding protein 1)
- TSKU (tsukushi, small leucine rich proteoglycan)
- SNHG20 (small nucleolar RNA host gene 20)
- SRSF4 (serine and arginine rich splicing factor 4)
- BATF (basic leucine zipper ATF-like transcription factor)
- ZIC1 (Zic family zinc finger 1)
- IMPACT (impact RWD domain protein)
- SMAD7 (SMAD family member 7)
- UBTF (upstream binding transcription factor)
